# PF-750

Organism: Homo sapiens
Source: Enrichr library LINCS L1000 Chem Pert Consensus Sigs
Set type: genes differentially expressed after treatment with a drug or compound
Resource: https://maayanlab.cloud/sigcom-lincs/#/Download

Up-regulated or higher (238):
ABCF2, ADA, ADAMTSL3, ADCY3, ADH1B, ADH1C, ADH5, AIMP2, AKAP1, AKAP11, AKAP12, AKR7A3, ALDH1A1, ALDH1A3, AMDHD2, ANXA3, APEX1, ARHGEF2, ARPP19, ARPP21, ASB13, ASNS, ATP1A2, B4GALT5, BCR,
BHLHE40, BMP4, CACNA1A, CAMK2N1, CCDC85B, CCL19, CCL8, CCNB1, CCNB1IP1, CD38, CDC20, CDC42EP3, CDC45, CEBPB, CEP170, CHEK2, CHMP6, CHRDL1, CLDN3, COG7, COL14A1, CRISPLD2, CUTC, CXCL11, CXCL12,
CXCL14, CYP1B1, DACH1, DDIT3, DDIT4, DHRS1, DHTKD1, DKK3, DLD, DNTT, EEF1A2, EIF1AY, EIF4E, EIF4EBP1, ELK3, ELOVL6, ENPP2, ERAP2, EREG, EYA2, FBXO11, FHL1, FHL2, FKBP11, FKBP1B,
FOXF1, G0S2, GABRA2, GABRP, GALE, GALNT12, GALNT14, GMDS, GTF2H4, GZMB, HBB, HERPUD1, HES1, HLF, HMGA1, HMGB2, HMGCS2, HSD11B1, HSD17B8, IDH1, IDO1, IFI16, IL1A, IL33, INHBA,
IVNS1ABP, JCHAIN, JUN, KCNAB1, KDM5D, KLHL9, KRT19, KRT7, L1TD1, LAMB1, LAP3, LDB2, LMO2, LTF, MACROD1, MAN1C1, MB, MCAM, MDK, MET, MGLL, MLPH, MME, MOCOS, MRPS16,
MRPS2, MSMB, MSRB2, MT1E, MTHFD1, MTHFD2, MYC, MYH10, NDN, NEBL, NET1, NKG7, NLE1, NPY1R, NRIP1, NTRK2, NUCB2, NUDCD3, NUP85, OAT, OGN, OLFM4, OXA1L, PCK2, PCP4,
PDIA6, PDZRN3, PFKP, PFN2, PHGDH, PIK3R1, PJA1, PLAT, PLAU, PLCB1, PLP1, PLPP3, POLR3G, POU2AF1, PRKACB, PRMT1, PRMT5, PROM1, PRR7, PSAT1, PSPH, PTBP2, PTGER2, PXN, QDPR,
RAP1GAP2, RDH14, REG1A, REG3A, RGS5, RNASEH1, RPL10, RPS4Y1, RRM2, RRS1, S100B, SCG5, SDC1, SELENBP1, SERPINA1, SERPINB6, SF3B3, SFRP1, SHMT2, SLC25A11, SLC25A37, SMAD1, SMAD3, SMURF2, SNX17,
SOBP, SPATS2L, SRC, SRPX, ST3GAL5, STK10, TBL1XR1, TCL1A, TCN1, TF, TFF1, THY1, TMEM176B, TMEM268, TOP2A, TOX, TPM2, TRH, TRIB3, TSC22D1, TSC22D3, TSEN2, TSPAN14, TSPYL5, UBE2C,
UBE2E3, UCK2, UPP1, VEGFA, VEGFC, VPS35, WDR12, XBP1, XPO7, YEATS4, ZCCHC24, ZMIZ1, ZNF516

Down-regulated or lower (244):
MOSPD1, EIF4G1, WT1, VGLL4, FBXO28, NXT2, BGN, BAG3, ABHD6, SLC18A2, MAFB, SHROOM2, SYNGR2, ANKRD10, NR4A3, USP7, AZU1, CEMIP, DEGS1, ELL2, TUT7, SHOX2, KRT17, SPRR1A, HMGN3,
SGK1, MERTK, UBE2B, ABCC4, SLC12A2, PTS, SPRR2B, RUNX3, PCSK6, E2F2, JMJD6, UBE4A, ITGB2, NRN1, BRD4, SEMA3C, GAS1, LYPD1, PERP, GRAMD2B, KRT23, SPRR1B, GBE1, KLK10, TOB1,
SLC19A2, KLK7, IGF1R, SELENOP, ADGRE5, RDX, HOPX, DUSP14, COX6B1, CLEC2B, RNASE2, SERF2, SMC1A, IP6K2, NEDD9, SPRR3, DSG3, HECA, TMEM87A, SFPQ, PDGFC, S100A7, KRT10, YES1, PELI1,
COQ8A, LEF1, TMEM45A, HAL, BCAT1, TLN1, HSPA1A, OSBPL3, TGFB1, PPP2R1B, DBI, COX7B, TUBB6, OFD1, STS, TRIM29, CDKN1A, KRT1, LYPD3, GOLT1B, DAB2, NT5DC2, DSC1, TGFBR2, SC5D,
BICD2, ABCG1, SULT1C2, CAST, TUBB2A, PPL, CD55, KRT2, PIGG, HSPB8, TYRP1, RELB, KRT16, HEBP2, NXF1, SPINK5, HLA-B, FOXO3, ATP10D, PLBD1, KLK11, FAM111A, SPINK2, RHCG, GAL,
ITGAV, INPPL1, RPS27L, FOXO4, PLA2G4C, PDE8A, HOXD1, CALML5, ANKRD12, ARHGDIB, BEX3, GMFG, MED17, PTGER3, APOL2, MMP1, MYO6, FAM32A, CXADR, NR4A2, HSPA4L, HGSNAT, IRS2, TMSB15A, NCOA6,
FAM53C, SRGN, SLC31A2, ZC3HAV1, DNAJA1, ANXA1, SIK1, DSG1, HIPK3, MYL6, NPTX2, ADAM28, SFXN3, HMG20B, LTB, MAF, ABHD3, SPINK1, JUP, RAB9A, PRKCI, S100A11, CEBPD, IFT25, RASSF2,
RGCC, MSLN, AQP3, PVALB, PPT1, DYNLL1, CD44, S100A10, ZNF432, FILIP1L, ZIC1, CYFIP1, GALNT2, ADGRF5, CEMIP2, TIMP2, SRGAP2, CLTB, ATP5MG, PI3, ELANE, S100A8, LIMS1, COX17, MKNK1,
FASTKD5, NTS, COL2A1, HSPA8, CD99, KCTD5, CLC, STK38L, PUDP, ZNF331, CGA, CLIC5, DHCR24, MFSD12, TUBA4A, TNFAIP3, DLK1, TXNDC9, IL6R, CTSV, NCF2, ATP6V0B, EIF1AX, HOXC6, SLPI,
GNAS, CSF1R, TMEM255A, CCND3, INSR, TENT5A, RNASE3, RGS16, KRT6A, BRD2, FLG, ME1, IMPA2, P3H2, F13A1, PHACTR2, SF3A2, PLAUR, MOB4
